Organism: Homo sapiens
Source: Enrichr library LINCS L1000 Chem Pert
Set type: genes differentially expressed after treatment with a drug or compound
Resource: https://clue.io/

Up-regulated or higher (5):
CDKN1A, FOSL1, KIF14, LDLR, TM4SF1

Down-regulated or lower (2):
RRM2, CD24

Set: LJP009 A549 24H-sunitinib-0.12
